GNPNAT1
Homo sapiens, CM4AI KOLF21J CRISPRi Gene Perturbation Atlas, Harmonizome

Up-regulated genes (246):
P2RY1 ELFN1 SHKBP1 KMT2E SERPINB3 ABCA10 GBP1 C11orf97 MR1 TEDC1 GNG8 MYMK GC NLRP14 SFT2D2 REC114 CASP4 ALG10B VAV1 PTPRC HTR6 MYOM3 SERINC4 FITM2 MAP3K7CL
AGK C16orf78 SMURF1 ACER1 GJB2 NEUROG3 TNFSF14 OR51B5 PSTPIP2 TPSB2 PTK2 CCDC93 NPPA CCDC27 NHERF4 GABRR1 CAGE1 SLC25A31 ASB5 HPGD CIMIP4 HCRT POMT2 CD93 PRDM8
SH3TC1 GDPD3 LGR5 TMEM51 TRIP6 C18orf63 SLC9C2 SIPA1L3 SIKE1 RNASE11 CARD16 TCF23 OR51M1 CLEC2A DHRS7B ZC2HC1B INKA2 SLC38A10 ABI3 PATE2 CYP2A6 KCNU1 SAG ATOH8 DSTYK
ORAI3 ERVW-1 ARHGDIB PPP1R3A APPL2 KRTAP10-3 FAM151B SMIM23 DTHD1 SPNS3 DUXB VWA5B1 ANKRD30B TEKTL1 OR51L1 NOTUM INSR OXER1 GPR151 PRDM12 CLCF1 GARIN6 CIMAP1C TRIM74 NOTCH2NLR
BTBD16 TNFSF18 IL24 NT5C1B HMGCR MUCL3 IFNE SLC17A8 CAPN9 TMEM234 AGXT2 PPDPFL SPMAP1 MUC5B CFAP74 MAJIN CFAP97D1 EEF2K KLF1 MYOCOS TRPM8 BMP3 ADAMTS8 FBP2 TMCO5A
CD6 CHMP4B LMX1B UGGT1 OST4 KLK2 MUC20 CER1 CPB1 CEACAM8 ZNF132 OCSTAMP PKD2L1 ADRB3 GSTM5 NLRP3 DENND5A NCF1 DNTT JADE1 IL5 EIF3CL RAB44 IL36R NXPE4
CIB3 GBP4 CD3E OASL PCDHA7 NHLRC4 SMIM31 DGKE NUPR1 B3GNT2 PAPOLG NRSN1 OR11A1 AVPR1B ITPKB RPH3A LGALS4 MYO1C MARCHF6 C4BPB CYSLTR1 CCL5 MKKS SLC16A13 GNAI1
MPV17L2 FAM237A SRL C15orf62 OR51B2 PCDHGA2 TDRD9 TMEM63B SGCB MKX SPACA5 APELA GNAT3 ROBO4 PGLYRP2 FOXK1 RHOBTB1 LAX1 TP53INP2 KCNK4 CDC14C MAGEL2 LCE1B PIGM PCDHA4
HOMER1 EPS8L1 RETNLB SMIM32 SPDYE9 DLK1 CX3CR1 PPP1R3B FOXG1 KIAA1755 CALHM3 TRPV3 AMER2 SPDYC GPR179 CHAF1A AKR1C8 ZNF254 MARCO STK32A PRL TECTB NFASC ANKRD62 FITM1
NGB LMX1A APOC3 SLC30A4 FAM167A CPA2 OR9A2 TYMP CCDC42 LTF GBP3 ENOPH1 SMIM43 RLN3 DUOX2 TXNDC9 ANKRD20A1 NKX2-6 CSRP3 DUSP2 IGFN1
